IQSEC1
Homo sapiens, CM4AI KOLF21J CRISPRi Gene Perturbation Atlas, Harmonizome

Up-regulated genes (287):
ABCA4, ABCE1, ACE2, ACOT2, ACP7, ACRBP, ACSM1, ACY3, ADGRG1, ADRB3, AFF3, AIPL1, ALDH1A1, ANKRD53, ANKRD60, APOB, ARHGAP40, ARHGDIB, ARL5C, ARSI, ARX, ASB11, ASCL5, ASIC3, ATOSB,
ATP13A1, ATP6V0B, BCAS1, BCL11B, BEAN1, BKGD, BPTF, BTNL8, BTNL9, C17orf100, C1orf146, C1QTNF12, C6orf118, CALR3, CARD16, CATIP, CBLN1, CCDC194, CCKAR, CD27, CD70, CD96, CELF4, CEP41, CFAP119,
CHAD, CHST5, CLXN, CNOT10, CNTD1, COX6A2, CPA2, CPLX3, CRHBP, CSAG3, CSNK2A3, CWH43, CX3CR1, CYP2C8, DAPP1, DCAF4L1, DGKG, DIRAS2, DMP1, DMRT2, DNAH2, DRAM1, EDN1, EPHA5, ERAS,
ETS1, EVI2A, FAM135B, FAM180B, FAM81B, FASTKD4, FBXO43, FNDC8, FPR2, FRMD1, GABRA4, GABRA5, GALR2, GATA2, GFRA3, GGACT, GGTA1, GOLGA6C, GPR26, GPR35, GPR52, GPX2, GRAP, H2BC4, HAL,
HBB, HERPUD1, HJV, HLA-DMB, HMGCLL1, HMGCS1, HNF1B, HNRNPLL, HSP90B1, HSPA1L, IDI2, IFITM3, IGFBP7, IL1A, IL21R, IL31RA, IP6K3, ITGA11, ITIH2, IZUMO3, KANK4, KCNG2, KCNK7, KCNN4, KIF23,
KLK14, LARP1B, LBHD1, LCP1, LCTL, LDLR, LGSN, LILRA6, LIN7C, LIPH, LMNB2, LOC114841035, LOC124906010, LONRF3, LRRC46, LRRIQ4, MARCOL, MBD1, MBOAT4, MED8, MESP1, METTL21C, MGARP, MIOX, MOB4,
MRPL2, MRPS11, MTTP, MYH15, MYH7B, MYO1G, NANOS3, NHLH2, NLRC4, NOTO, NPIPA8, NR1I2, NR4A3, NUDC, OARD1, ODAD1, OPRL1, OR1F1, OR1R1, OR6J1, OR7C1, OR9H1, ORM2, OXT, PCDHAC1,
PCDHB11, PCDHGA3, PDE7B, PDIA3, PKP1, PLA2G10, PLA2G2C, PLAAT4, PLB1, PMP2, POSTN, POU3F2, PPBP, PPM1G, PPM1M, PPME1, PRAM1, PRAP1, PRB2, PRG3, PRPF38B, PRR29, PRRC1, PRSS16, PRSS33,
PSTPIP1, PTER, PURB, PYGO1, RAMP3, RESF1, RFPL3, RGS4, RHEX, RIC3, RNF113B, RSPH14, SAXO4, SEC23A, SHC2, SHE, SHISA7, SKOR2, SLC10A5, SLC10A6, SLC17A3, SLC22A8, SLC36A2, SLC5A8, SLC66A3,
SLC6A17, SLC9C2, SLITRK6, SOX1, SPATA3, SPATA9, SPDYE16, SPDYE6, SPECC1, SPHKAP, SPINK9, SPMIP11, SPNS2, SPOCK2, SSC5D, STAR, STEAP2, STX11, TBC1D26, TCEA3, TCF21, TDRD10, TEKT2, TEKTL1, TGFB1I1,
TGFBR1, TLR5, TM4SF20, TMEM150B, TMEM170A, TMEM204, TMEM236, TMEM45B, TMEM95, TMPRSS11D, TMPRSS12, TMPRSS4, TP73, TSHZ1, TSPAN1, TUBA1B, TUBA3D, TUBA4B, TWF2, TXLNB, UPK1A, UROC1, UTP23, UTS2B, VMA21,
VMP1, VSIG1, VWC2L, VWF, WDR93, WIZ, ZFAND3, ZNF446, ZNF462, ZNF503, ZNF688, ZNF804B
